gabapentin-2731
Homo sapiens, Harmonizome dataset CMAP Signatures of Differentially Expressed Genes for Small Molecules

Set type: small molecule perturbation
Association: gene-small molecule associations by differential expression of gene following small molecule perturbation
Measurement: gene expression by microarray

Increased expression (99):
SP140, PBX1, FOSL2, KCTD17, SYNDIG1, BMP2, TLX3, CLTA, CCDC85B, MAU2, YIPF2, COL7A1, KLF6, SCN5A, SERPINA5, UBOX5, MTARC1, SIGLEC7, KRT17, GSTT4, PRELID3A, ARHGAP35, DIO3, TF, GPR19,
KCNIP1, CACNA2D1, TBX5, LMTK1, GABARAPL1, SRD5A2, FAS, TGFBR3, SHMT1, VPS9D1, ASB4, TCF3, NRF1, RTEL1, DOLK, DCAF15, H2AC15, P2RY11, TMPRSS6, SEMA5A, MMP14, MTUS1, RPL35A, PTPRF, ABHD8,
SPTLC2, NEK11, GFER, FBLN1, IGFBP6, TRAPPC9, CCDC198, HACD1, SLC25A30, FOXC1, EPS8L3, GLI3, SFRP4, COL5A2, CD177, SLC67A1-AS, GJA8, GYG2, NTRK2, IL3RA, LHB, TFDP3, ARSA, ZNF446, SPDEF,
MS4A4A, OVOL2, H6PD, FBXL7, MYH14, TYMP, MSX1, LEPR, SULT2B1, HSF2BP, LRRC31, BMP7, RPS4Y1, PADI4, MRPS12, DAG1, CDH16, PRKCQ, CLCN7, NXN, CFAP410, ATP9A, ABCG1, CHRNB2

Decreased expression (96):
- A4GNT (alpha-1,4-N-acetylglucosaminyltransferase)
- ABCC6 (ATP binding cassette subfamily C member 6)
- ADGRE3 (adhesion G protein-coupled receptor E3)
- AMDHD2 (amidohydrolase domain containing 2)
- ANKH (ANKH inorganic pyrophosphate transport regulator)
- APOC4 (apolipoprotein C4)
- ARMCX4 (armadillo repeat containing X-linked 4)
- BBS7 (Bardet-Biedl syndrome 7)
- BMP15 (bone morphogenetic protein 15)
- BTF3P12 (basic transcription factor 3 pseudogene 12)
- C3orf18 (chromosome 3 open reading frame 18)
- CAMKMT (calmodulin-lysine N-methyltransferase)
- CBR3 (carbonyl reductase 3)
- CCDC71 (coiled-coil domain containing 71)
- CCDC85C (coiled-coil domain containing 85C)
- CCDC9 (coiled-coil domain containing 9)
- CDKN2D (cyclin dependent kinase inhibitor 2D)
- CFAP45 (cilia and flagella associated protein 45)
- CHRNA9 (cholinergic receptor nicotinic alpha 9 subunit)
- CLDN7 (claudin 7)
- CORT (cortistatin)
- CPPED1 (calcineurin like phosphoesterase domain containing 1)
- CRYGC (crystallin gamma C)
- CYP7B1 (cytochrome P450 family 7 subfamily B member 1)
- DGCR11 (DiGeorge syndrome critical region gene 11)
- DPYS (dihydropyrimidinase)
- DTX2 (deltex E3 ubiquitin ligase 2)
- EEF2KMT (eukaryotic elongation factor 2 lysine methyltransferase)
- ELOA2 (elongin A2)
- EYA3 (EYA transcriptional coactivator and phosphatase 3)
- FAM120C (family with sequence similarity 120 member C)
- FAM131A (family with sequence similarity 131 member A)
- FLT4 (fms related receptor tyrosine kinase 4)
- FOXD1 (forkhead box D1)
- GPR75 (G protein-coupled receptor 75)
- GRIP2 (glutamate receptor interacting protein 2)
- GRPR (gastrin releasing peptide receptor)
- GSTT1 (glutathione S-transferase theta 1)
- H2AC13 (H2A clustered histone 13)
- H3C2 (H3 clustered histone 2)
- HDAC7 (histone deacetylase 7)
- HNRNPA3P1 (heterogeneous nuclear ribonucleoprotein A3 pseudogene 1)
- ICAM5 (intercellular adhesion molecule 5)
- IDI2-AS1 (IDI2 antisense RNA 1)
- IFT81 (intraflagellar transport 81)
- IL12RB1 (interleukin 12 receptor subunit beta 1)
- IL2 (interleukin 2)
- ITGA10 (integrin subunit alpha 10)
- KLF1 (KLF transcription factor 1)
- KLHL36 (kelch like family member 36)
- KLRG1 (killer cell lectin like receptor G1)
- LHPP (phospholysine phosphohistidine inorganic pyrophosphate phosphatase)
- LOC100287590
- LYPLA2P1 (LYPLA2 pseudogene 1)
- MAP3K1 (mitogen-activated protein kinase kinase kinase 1)
- MBL1P (mannose binding lectin 1, pseudogene)
- MEP1B (meprin A subunit beta)
- MTHFSD (methenyltetrahydrofolate synthetase domain containing)
- MTSS2 (MTSS I-BAR domain containing 2)
- MUL1 (mitochondrial E3 ubiquitin protein ligase 1)
- MYH15 (myosin heavy chain 15)
- NAG18
- NNAT (neuronatin)
- OR7E156P (olfactory receptor family 7 subfamily E member 156 pseudogene)
- PARG (poly(ADP-ribose) glycohydrolase)
- PDE6C (phosphodiesterase 6C)
- PIPOX (pipecolic acid and sarcosine oxidase)
- PLA2G15 (phospholipase A2 group XV)
- PLA2G1B (phospholipase A2 group IB)
- PLEKHF1 (pleckstrin homology and FYVE domain containing 1)
- POMGNT1 (protein O-linked mannose N-acetylglucosaminyltransferase 1 (beta 1,2-))
- RAB3IL1 (RAB3A interacting protein like 1)
- RCAN3 (regulator of calcineurin 3)
- REM1 (RRAD and GEM like GTPase 1)
- SCUBE3 (signal peptide, CUB domain and EGF like domain containing 3)
- SLC12A7 (solute carrier family 12 member 7)
- SLC20A2 (solute carrier family 20 member 2)
- SLC6A20 (solute carrier family 6 member 20)
- SPATA1 (spermatogenesis associated 1)
- SPTLC3 (serine palmitoyltransferase long chain base subunit 3)
- STARD13 (StAR related lipid transfer domain containing 13)
- STARD5 (StAR related lipid transfer domain containing 5)
- STX17 (syntaxin 17)
- STX1A (syntaxin 1A)
- SULT1B1 (sulfotransferase family 1B member 1)
- SUSD5 (sushi domain containing 5)
- TAS2R10 (taste 2 receptor member 10)
- TBL1Y (transducin beta like 1 Y-linked)
- TEAD3 (TEA domain transcription factor 3)
- TGFBR1 (transforming growth factor beta receptor 1)
- THRAP3 (thyroid hormone receptor associated protein 3)
- TIMP2 (TIMP metallopeptidase inhibitor 2)
- TMC5 (transmembrane channel like 5)
- TMEM184B (transmembrane protein 184B)
- TWSG1 (twisted gastrulation BMP signaling modulator 1)
- USP6NL (USP6 N-terminal like)
